Set: Penicillamine-852 mg/kg in Water-Rat-Liver-0.25d
Species: Rattus norvegicus
Database: Enrichr library DrugMatrix
Set type: genes differentially expressed in rat or human cells and tissues after a compound
Resource: https://ntp.niehs.nih.gov/drugmatrix/

Up-regulated or higher (337):
Ndufs7, Apoe, Ldha, Cpt1a, Dmac1, Suclg1, Sf3b2, Rheb, Timm23, Pecr, C1qbp, Ldhd, Cltrn, Tslig2, Vps29, Churc1, Chmp5, Tomm22, Acadm, Fmo5, Hacl1, Srm, Babam2, Acadvl, C18h18orf32,
Urah, Eif2s2, Hmga2, Eif3g, Atp5po, Jade1, Nat8f3, Pbld1, Calm2, Atp6v0b, Serpina3n, Tars1, Sar1b, Smim14, Nptxr, Afg3l2, F10, Sec11a, Nme3, Uty, Mtarc2, Plpp5, Tmem256, F5, Esd,
Baat, Tmt1a, Tspan12, Trappc13, Cxcl9, Psat1, Pccb, Rpl32, Atp5pb, Fkbp11, Ibsp, Psma6, Psme1, Eef1b2, Lmbrd1, Alas2, Rnf128, Htra1, Ephx2, Yipf1, Uqcrc2, Aadac, Adh1c, Rars2, Ivns1abp,
Tmed10, Dennd5a, Glod5, Vegfa, Sub1, RGD1564906, Cox14, Myadm, Slc31a2, Apcs, Cyp2c6, Cox7b, Akr7a3, HSD3B, Tm4sf4, Rab17, Rps3a, Epcam, Rps20, Shfl, Hrg, Anpep, Nupr1, C13h1orf115, Stat2,
Iars1, Larp4b, Rpl12, Aifm1, Adora3, Mat2b, Mrps7, Fcf1, Rps10, Hnrnpk, Tyrobp, Cp, Bcas2, Sqor, Cib1, Rnls, Sephs2, Sc5d, Ppp1cb, Pfkfb1, Mrps23, Gda, Glul, Rps11, Slc10a1,
Phb2, Aldh3a2, Gstt3, Hspe1, Rpl6, Tmem14c, Vdac2, Kgd4, RGD1565157, Tmed7, Tcp1, Cyp1a2, Cops9, Mrps5, Tmem97, Plac8, Shmt2, Rbp1, A2m, Stt3b, Acy1, Apoa1, Atp1b1, Gstp1, Cisd1,
Vps51, Slco2b1, Mcrip2, Rps15, Skap2, Erlin1, Ppa1, Ints13, Laptm4b, Slc26a8, Nrbp2, Bzw1, Pold4, Hp, Ndufa3, Cert1, Snx3, Cd63, Itih4, Rnd2, Nlgn2, Gys2, Plrg1, Kat2b, Popdc2,
Hspa5, Phpt1, Clk4, Gnpnat1, Tns1, Ufsp2, Cd302, Yars1, Ndufb8, Msrb1, Fam76a, Rab5if, Idi1, Cela1, Pnrc2, Marchf6, Lrp2, Pnp, Pah, Bola1, Ndufb11, Fxyd2, Stap2, Ppif, Pop5,
Urod, Tfrc, Gpbp1, Jagn1, Hprt1, Rps19, Rcl1, Tmed9, Tmem50a, Atraid, Arpin, Snrpel1, Tpt1, C5l1, Slc22a18, Tmem147, Cdo1, LOC690109, Serpina10, Mrps33, Itih3, Spcs3, Nqo1, Tfam, Psma2,
Smpd1, Taldo1, Hspa8, Selenof, UGT1A6, Ccl6, Mdh2, Bri3, Akr1c14, Nipsnap1, Pgam1, Timm10, Orm1, Acyp1, Fmo1, Ddc, Ccdc22, C4bpb, Dnaja2, Btf3, Glyatl2, Rmnd5a, Npc2, Ndufa5, Pfdn1,
Sult1a1, Mrpl16, Stard7, Msmo1, Ip6k1, Mbd3, Dnpep, Rpl10a, Copa, Zfand6, Mgat3, Ankrd13c, Tacr1, Mrpl17, G0s2, Banf1, Tff3, Rpl10, Kdelr1, Pfdn5, Fam98a, Eif4ebp1, Bet1, Hadh, RGD1561181,
Hsd17b6, Rbis, Psmb7, Snx5, Sert1, Immt, Rack1, Pgk1, Cyp3a18, Stat3, Gsr, Prdx2, Hadhb, Cdk11bl1, Tmem218, Atp5mc3, Txn1, Plpbp, Cdv3l1, Dcxr, Slc3a1, Ftcd, Smad5, Rps6, Tmub1,
Cnot10, Btbd1, Rnf19a, Tmem176a, Ptcd3, Polr2g, Ahcy, Grpel1, Cycs, Selenop, Cstb, Nme2, Nipsnap3a, Mif, Itpa, Snw1, Oas1k, Bkgd, Fetub, Lars1, Rpl23, Cpn1, Yipf5, Ppp2r5e, Apoa2,
Cept1, Apoa5, Mpst, Eif2s1, Inhbe, Gpx3, Gadd45gip1, Chst10, Hsbp1, Icam1, Galnt11, Bcap31

Down-regulated or lower (263):
Abat, Abcb11, Abcc6, Abhd14b, Acaa1b, Acaa2, Acadl, Acads, Acly, Acp2, Acsl1, Acta2, Adh4, Adhfe1, Adi1, Adipor2, Adora1, Adra2b, Adtrp, Agt, Aif1, Ak2, Akr1a1, Akr1d1, Alb,
Aldh6a1, Anapc11, Anapc2, Ang, Aox1, Apoc1, Arf5, Arhgef19, Asgr1, Asgr2, Asic3, Tat, Atp5f1a, Atp5f1c, Atp5mc1, Atp5mc2, Atp6v1c1, Avpr1a, Azgp1, Bach1, Bsg, C10h5orf15, C1s, C3, C4bpa,
C9, Ca3, Canx, Cavin3, Cd74, Cdh1, Ces1c, Cfi, Chpt1, Cib2, Cldn3, Clu, Col18a1, Comt, Cpb2, Creg1, Crot, Csrp1, Cth, Ctsc, Cyp2a2, Cyp2c11, Cyp2c22, Cyp2e1, Cyp2f4,
Cyp3a23-3a1, Cyp4f6, Cyp51, Ddx6, Depp1, Dgat2, Dnajc3, Dpyd, Dram2, Dstn, Ebp, Echs1, Eef1g, Eef2, Emc3, Enpep, Enpp3, Ephx1, Etfb, Ethe1, Fabp1, Fads1, Fads2, Fah, Fam162a,
Fbp1, Fbxw5, Fgb, Fmo3, Fth1, Fyttd1, G6pc1, Gamt, Gars1, Gbe1, Gc, Gch1, Gckr, Ghdc, Gjb1, Gls2, Gnmt, Grhpr, Gsta2, Gsta3, Haao, Hacd2, Hal, Hand1, Hao2,
Hexa, Hhex, Hoga1, Hpn, Hsd17b2, Hspb3, Hspb8, Insig2, Isca2, Katnbl1, Kcna2, Khk, Kmo, Kynu, Lamp2, Lamtor2, Lcat, Lhpp, Lipc, LOC120101643, Lrp1, Luc7l2, Lypla1, Macrod1, Map2k5,
Mat1a, Mgst1, Mpc1, Mrps35, Mst1, Mtarc1, Ndfip1, Ndufb10, Ndufb7, Ndufv2, Nfatc4, Nfib, Nit2, Nr0b2, Nsdhl, Nt5e, Nudt4, Osgin1, Otc, Pabir1, Paics, Park7, Pck1, Pdia3, Pdia4,
Pdia5, Peli1, Pemt, Perp, Pgap6, Pgrmc1, Pigr, Pklr, Plbd1, Plbd2, Plg, Pmpca, Pmvk, Pnrc1, Pc, Pon1, Ppdpf, Ppp1r3c, Prdx1, Prodh2, Prph, Psmb3, Psmb4, Psmc2, Psme2,
Pts, Pxmp2, Rai14, Rarres2, Rbks, Rdh11, Reln, Retsat, RGD1565889, Rida, Rnase4, Rps17, Rpsa, RT1-Da, Sccpdh, Scp2, Sdc2, Sds, Serpina3c, Serpina3m, Serpind1, Serping1, Sgta, Sigmar1, Slc25a10,
Slc27a2, Slc38a4, Slc66a2, Slc7a9, Sod1, Sparc, Spon2, Srd5a1, Srsf5, Ssr3, Stac3, Stard10, SULT1C1, Sult1e1, Sult2a1, Swi5, Tbca, Tcea3, Tmbim6, Tmem135, Tmem53, Tnfsf12, Tollip, Tprg1l, Tpsb2,
Tsc22d1, Tst, Ttn, Tuba1b, Txndc15, Ugt2b15, Unc5a, Use1, Vkorc1, Vtn, Wbp1l, Ybx1, Zfp36l1
